Set: CPC006 A375 24H-ku 0060648 trihydrochloride-10.0
Species: Homo sapiens
Database: Enrichr library LINCS L1000 Chem Pert
Set type: genes differentially expressed after treatment with a drug or compound
Resource: https://clue.io/

Up-regulated or higher (168):
ABCA5, ABCA6, ABCB4, ABI2, ABI3BP, ACOX3, ACTR1A, AKAP7, AKR1C2, ALDH1L1, ALDH3A2, ALDH4A1, ALG12, APMAP, APOE, APPBP2, AQP1, ARHGAP28, ARID4B, ATF2, ATOSB, ATP2B1, AURKB, BCL7C, BHLHE40,
BNIP3, C2CD2L, CA12, CACNA1D, CACNA1G, CALU, CAMKK2, CAPN10, CARD10, CBFA2T2, CCDC144A, CCND1, CCND2, CDC14B, CDC45, CDS2, CFP, CHRD, CHRDL1, CIZ1, CLASP2, CLPX, CLTA, COCH, COL18A1,
COPS7B, COPS8, CRADD, CRAT, CRH, CRISP1, CYP2C9, CYP2E1, CYP2R1, DBH, DCAF11, DCAF6, DENND2A, DICER1, DLGAP4, DNMT1, DNMT3L, DPY19L4, DSG2, DST, DSTNP2, DUSP22, DZIP1, EFCAB11, EI24,
EIF3J, ELL2, ELP4, ENPP1, ENTREP3, EP400, EPAS1, ETV2, FAM53C, FBXL5, FERMT2, FRS2, FZD9, GHR, GNAI3, GNB5, GNG5, GNL3L, GOLGB1, GOLT1B, GRIK1, GRN, HERC5, HIC2, HLA-DRA,
HSPA1L, HUS1, ICA1, IFT122, IFT81, IGF1R, INF2, INPP5B, INPP5D, IPPK, ITGA7, KBTBD11, KCNJ12, KDM4A, KIF22, KLHL27, LAP3, LIMCH1, LSM14A, MAMLD1, MAPRE3, MARS1, MTF2, MXI1, NABP1,
NAXD, NOTCH1, NOX4, NPR2, NR0B1, NR0B2, NSUN5, NSUN5P1, ODR4, P4HA2, PATJ, PDGFRL, PLA2G2E, PLPBP, PNP, POU3F2, PPFIBP1, PRPH, RAD50, RPAIN, SEC63, SFRP1, SIGLEC8, SPICE1, SYNGR3,
TAF1A, TAF1D, TALDO1, TANC2, TAPBPL, TCP11L1, TCTA, TEFM, TGFB2, TLCD3A, TRAP1, WASHC3, WSB1, XK, ZNF430, ZWINT, ZXDB, ZXDC

Down-regulated or lower (242):
AAK1 ABHD2 ACOT13 ACOT7 ACRV1 ACSBG1 ACTB ACTR5 ADAM3A ADAM5 ADAMTS9 ADCY1 ADCY10 ADCY2 ADGRB3 ADGRE3 ADRB3 AKAP10 AKT1 ALAD ALMS1 ALOX12 ALOX12B AMBRA1 AMD1
AMH ANKHD1 ANKLE2 ANKRD12 ANKRD2 ANKRD27 ANKRD55 ANXA2 ANXA3 ANXA5 AP4S1 APAF1 APP APPBP2 ARF1 ARHGAP26 ARHGDIB ARHGEF40 ARIH2 ARL1 ARL2 ARMC8 ARMC9 ARSB ARSL
ASB1 ASNS ASS1 ASTN1 ASXL1 ATG4B ATP2A3 ATP5MJ ATP6V1D BABAM2 BACH1 BCAR3 BCL6 BCLAF1 BMP7 BOP1 BTN3A1 C2 C2CD2 C7 CACNA1A CALM1 CALR CAMK2G CAPZB
CASKIN2 CASP3 CBS CCL5 CD47 CD6 CD84 CD86 CDC14A CDC16 CDC42EP2 CDH18 CDK10 CDKL5 CENPA CES3 CETP CFLAR CHD9 CHL1 CHRNA4 CIAO3 CIC CIITA CLDN9
CLPTM1 COA1 COL10A1 COL11A1 COL16A1 COL4A6 COL5A1 COPE CYP1A1 CYP51A1 DAXX DBN1 DCAKD DDOST DEGS1 DGKA DHRS2 DLEC1 DLX4 DNAH17 DPAGT1 DSCC1 DUSP3 ECEL1 EED
EGFR EHMT1 EIF2B1 EIF4EBP1 EIF4G1 ELF5 ELMO1 EML3 EPO EPRS1 ERI2 EVA1B FAM215A FERMT2 FGF18 FGFR2 FOLH1 FPGT FRAT1 FRAT2 FRS3 FTCD FUBP1 FUT2 FXYD3
GAA GABRA5 GAS7 GATA3 GFER GFI1B GIP GK GMIP GNAS GNB3 GNPDA1 GOLGA7 GPLD1 GPNMB GPR25 GPX7 GRAMD1C GRIA2 GRIA3 GTF2A1 GTF2H5 GUCA2B GUCY1A2 H2AC8
H2AZ2 H2BC9 H3C11 HAMP HMGCS1 HNRNPC HOXC4 HROB IARS2 IKBKE IL1B ITGB5 JMJD6 KHDC4 KIFBP KIT LAGE3 LINC00574 LOC1720 LSR LYRM1 MRM2 MYL9 NENF NOP14-AS1
NOSIP NPAS2 NPRL2 NTRK2 OXCT1 PCM1 PGRMC1 PIGB PIP4K2B POLG2 PRB1 PSME2 PTGDR2 PTPN1 PTPRC PUF60 RALA RPN1 RPS6 RTL10 SACK1E SATB1 SMC4 SNCA STAT5B
TACC2 TAFAZZIN TENT5A TFDP1 THAP11 TIMM10B TIMM17B TMEM242 TOP2A TOR1A TRAM2 TXNL4B UBE2A UBE2L6 WASF3 YJU2 ZNF862
